# GPR61 knockdown 96h HT29

Organism: Homo sapiens
Source: Enrichr library L1000 Kinase and GPCR Perturbations
Set type: genes differentially expressed after knockdown, knockout, mutation or overexpression of the named gene
Resource: https://clue.io/

Up-regulated or higher (300):
ACR, ACVR1, AFF2, AIFM1, ALDOAP2, AMELY, ANGEL1, ANTXR1, ARHGAP35, ARL4D, ARR3, ASCL3, ASGR1, ASGR2, ATG10, ATP2B3, AUH, BAG4, BCKDHB, BCL10, BCL2L14, BMP8B, BRINP2, BSN, BTN2A2,
C10orf95, C1orf216, CABP5, CACNA1F, CCDC82, CCKAR, CCL16, CCL2, CCL27, CCN3, CD101, CD300C, CDK3, CDK4, CDON, CDS1, CELSR1, CFAP298, CHD4, CLDN16, CLOCK, CNKSR2, CNTN5, CPNE7, CREB3L1,
CRYGB, CSN3, CTAGE1, CXCR5, DAB1, DDX31, DEFB4A, DESI1, DGCR11, DIAPH2-AS1, DNAI1, DNAJA4, DOCK5, DSN1, DUS1L, EDN2, EFL1, ELP3, EML2, ENTREP3, EPO, ERICH1, ERMAP, F2RL1, FAM86C1P,
FASLG, FBXL18, FBXO4, FHL3, FSTL4, GABRA3, GAD2, GART, GHRH, GPR107, GPR15, GPR176, GPR32, GRM7, HAUS6, HCG4B, HDAC11, HECW1, HERC4, HNRNPDL, HOXD3, HPCA, HSF1, HTR3B, ICOSLG,
ID2B, IFNA1, IGF2R, IGHMBP2, IKZF4, IL23A, INVS, IQCE, IQCK, IQSEC3, IRS4, ITGAX, ITIH3, ITPA, JAM2, KCNAB3, KCNJ10, KCNJ5, KCNMA1, KDM6B, KIAA0509, KIF20B, KLF5, KLK1, KMT2D,
KPLCE, KPNA6, KRT35, KRTAP1-1, KRTAP5-9, LCOR, LIM2, LOC100130331, LOC100131825, LOC100505870, LOC441601, LOC729799, LPO, LRRC23, LUZP4, MAGOH2P, MAN2C1, MAP1A, MAPK8IP1, MASP2, MC2R, MC5R, MCUR1, MED7, MIER2,
MKLN1, MMACHC, MMS19, MPDU1, MPL, MRTFB, MSI1, MSRA, MTERF4, MTSS2, MYC, NAA35, NCBP3, NCKIPSD, NCS1, NCSTN, NDUFAF5, NDUFAF7, NDUFS2, NFKBIB, NLE1, NMT1, NPC1, NPR2, NPTX1,
NR0B1, NR6A1, NRP2, NSUN7, NTM, NTNG1, NXPH4, OCRL, OLAH, OPCML, OPRM1, OR10C1, OR12D3, OR1A1, OR1F1, OR1G1, OR3A3, OR6A2, OTUD7B, OVOL2, PACRG, PAPOLA, PARK7, PCDHB1, PDE1B,
PDE1C, PDE7B, PDHB, PDLIM7, PEX10, PITX2, PIWIL2, PKP4, POFUT2, POLR3D, PON1, PORCN, POU3F3, PPAN, PPIH, PPP1R10, PPP1R26, PPP3CB, PPP4R2, PRDM16, PRDM5, PRELP, PRKAG2, PRPF3, PSG1,
PSG2, PSG9, PSMD7, PSMG1, PTPRCAP, PTPRT, QPCTL, RAD51B, RAD54L, RASSF9, RING1, RNF25, RPAIN, RPL13, RPL28, RPL7A, RPS8, RRBP1, SCN10A, SEMA7A, SERPINA7, SETDB1, SHANK2, SHOX, SIL1,
SLC19A4P, SLC38A10, SPCS3, SPINT3, SPRYD7, SRGAP3, ST13, ST8SIA5, STAG3L4, STAM2, STK3, SUGCT, TAAR3P, TAAR5, TAF1B, TAF2, TAS2R16, TELO2, TEX13B, TGFBRAP1, THTPA, TIAM2, TIMM8A, TMEM156, TNFRSF10D,
TNFRSF9, TNIP2, TNK1, TNR, TRAIP, TRIM15, TRMT9B, TSGA10, TUBBP5, TXLNG, TXNDC9, TYMP, UNC5B, USE1, USP21, USP29, VAV3, VCPIP1, WIZ, WWP2, ZCCHC4, ZNF460, ZNF580, ZNF7, ZNF710

Down-regulated or lower (300):
RPS18 DRD4 RPL23A COL11A2 BMP8A RPS3 AGGF1 AP1S2 KCTD2 FBXO9 MS4A6A EXOSC5 CAMTA1 PTTG1 USP6 PGAP6 H4C5 ASIC3 TASL LAS1L RPS12 PNMA2 SLC66A3 PRM2 ZNF473
ELP5 MAST2 SAP30 WSB2 CHPF MAK16 SARAF RHOC KRT83 MAPKBP1 NDUFS3 MYO10 FASTKD5 PILRB SBSPON ZNF205-AS1 STX12 TLE1 TALDO1 NDUFB4 DPF1 AMZ2 IST1 TXNRD1 ATAD2B
TNFRSF10C PRKAR2B URGCP TMCO1 PRKAA2 NRF1 LRFN3 ELP6 EEF1G TBC1D15 PRDM13 VSIG10 FDPS SKP1 PTGES3 DRG1 PIN1 EIF4ENIF1 MTMR14 TIMM23 HDAC4 CC2D2B TBL1Y RFK RAG2
PPM1A MTMR3 SLC28A2 ZNF652 ARHGAP6 GCH1 CRYAB DDX17 GORASP1 CEACAM5 LHX5 GPRIN2 RNF14 WDR44 DHX30 TARS1 NHERF4 DPP6 DLG5 UBA7 HYDIN TNFAIP8 CACNB3 OR12D2 POM121L9P
NELL1 SAFB2 ZNF576 TMUB2 CHFR RBPJL EZH1 TDG SNCA MFF SPIN1 PTPN4 TRPM3 NR2C1 RPL27 RPS13 CALM1 SIVA1 DDX39A TLX2 GK FAXDC2 SYT17 SMA4 IL7R
CHMP4A CDHR2 RPS10 RNF122 STK4 ZNF84 TOP2A ARHGAP33 EIF3K SAP130 MMP25 SUMO4 GTSE1 HOXB7 SLC22A5 SEC13 STX3 TAFAZZIN CD44 TUBB1 RPS4X TRADD LMBR1L CLN5 SERINC5
SMARCC2 LCK LOC100131510 MMP11 CDH5 CYP2A13 RNF7 SLC22A2 DENND5A PPP2CB DMWD SLC61A1 ESRRB FLRT1 MNX1 NUP155 TRAV8-3 TRMO BRCC3 ZDHHC11 DDX49 SLC25A23 DYNC1LI2 NOL12 C5orf22
SLC25A17 RHOBTB1 ENOX1 HSPA1L MYO5A ZSCAN12 EXOSC2 TMEM238L SPHK2 H3-3B NPFF TMEM147 STX2 DND1 RLIG1 EIF2B5 CUL3 NPHS1 EIF4EBP2 RENBP SLC17A2 CASP10 EPHB2 CHRNA2 RPL10
EEF1A1 LAMA4 VPS11 DGCR8 RPP14 ATP6AP1 PCDHGA11 SACM1L PDE3A VIPR2 ZNF263 TTLL3 LARS1 RPL37 APBA2 PCNP GPR45 UBE2D3 SORBS1 SLC9A2 ZNF43 TMEM212 POLR2I ZNF221 CUTC
SYNE1 BCHE TUBA1B USP13 TINF2 PISD VSX1 ATP6V1B2 SEC22B IKZF1 BTNL3 GSTT1 GCC1 GALR2 PIK3CG ZNF202 HSPA8 MMP24 CLCN2 SPAG16 KBTBD4 KIR3DL3 CLEC4E STMN1 UTP18
SPRY2 GPSM3 CASKIN2 TBX4 TSR2 UQCRFS1 SLC15A1 NRG2 SDHAP1 CPPED1 NFYA FRK FBXO42 PRMT2 ARPC1B MAGI2 PTCD3 ZNF451 UBE2D1 EZH2 TBCB TLX1 CERT1 TRIM9 RAB9A
ZC3H7B RNF10 RPS24 NUBP1 CD3E BDH2 CYP2A7P1 SLC5A4 COIL KIF5C SFTPC AGER TGM2 ARHGAP4 CCR10 PIGC ARGLU1 DERA KAT6B ENOX2 H2BC3 ST8SIA2 TFE3 AGBL2 AP2A2
